Organism: Homo sapiens
Source: Enrichr library HDSigDB Human 2021
Set type: gene signatures collected for Huntington's disease research
Resource: https://www.hdinhd.org/

Genes (37):
ATP11A C2CD2L CAPSL CDK2AP2 CEP72 COIL CRELD2 CYP51A1 DHODH EAF2 EBP GAS2 HSPA2 KRT72 MACROH2A1 MIPEP NHEJ1 NUDT16L1 OLFML2B PCSK7 PITHD1 POLE PYROXD1 RASL11B RECQL4
RNPC3 RPIA SLU7 SMPD2 TAF12 TDP1 TNNT2 TONSL TPM3 UTP23 ZNF419 ZNF773

Set: HD-specific Set Of Genes (Cluster 7) PMID28499347
Study: PMID:28499347
